Organism: Homo sapiens
Source: Enrichr library LINCS L1000 Chem Pert
Set type: genes differentially expressed after treatment with a drug or compound
Resource: https://clue.io/

Up-regulated or higher (63):
- ABLIM1 (actin binding LIM protein 1)
- AHCYL2 (adenosylhomocysteinase like 2)
- AMZ2 (archaelysin family metallopeptidase 2)
- AP3S2 (adaptor related protein complex 3 subunit sigma 2)
- ARHGAP25 (Rho GTPase activating protein 25)
- ARL3 (ARF like GTPase 3)
- ARMCX6 (armadillo repeat containing X-linked 6)
- ARMH3 (armadillo like helical domain containing 3)
- ARRB2 (arrestin beta 2)
- ATXN7L1 (ataxin 7 like 1)
- B3GALT1 (beta-1,3-galactosyltransferase 1)
- B4GALT3 (beta-1,4-galactosyltransferase 3)
- BABAM2 (BRISC and BRCA1 A complex member 2)
- BLOC1S1 (biogenesis of lysosomal organelles complex 1 subunit 1)
- BTK (Bruton tyrosine kinase)
- BUB1 (BUB1 mitotic checkpoint serine/threonine kinase)
- C2orf68 (chromosome 2 open reading frame 68)
- C2orf72 (chromosome 2 open reading frame 72)
- C6orf62 (chromosome 6 open reading frame 62)
- CACNA1I (calcium voltage-gated channel subunit alpha1 I)
- CAPNS1 (calpain small subunit 1)
- CAPRIN1 (cell cycle associated protein 1)
- CAPRIN2 (caprin family member 2)
- CASP10 (caspase 10)
- CCR3 (C-C motif chemokine receptor 3)
- CD33 (CD33 molecule)
- CD7 (CD7 molecule)
- CDK10 (cyclin dependent kinase 10)
- CDK5R1 (cyclin dependent kinase 5 regulatory subunit 1)
- CEP135 (centrosomal protein 135)
- CGREF1 (cell growth regulator with EF-hand domain 1)
- COL8A1 (collagen type VIII alpha 1 chain)
- CRB1 (crumbs cell polarity complex component 1)
- DENR (density regulated re-initiation and release factor)
- DIDO1 (death inducer-obliterator 1)
- DLG3 (discs large MAGUK scaffold protein 3)
- DOK4 (docking protein 4)
- DRD1 (dopamine receptor D1)
- DTNB (dystrobrevin beta)
- DUSP1 (dual specificity phosphatase 1)
- DUSP3 (dual specificity phosphatase 3)
- ECEL1 (endothelin converting enzyme like 1)
- EFR3B (EFR3 homolog B)
- EPHB1 (EPH receptor B1)
- ESRRA (estrogen related receptor alpha)
- FAM149B1 (family with sequence similarity 149 member B1)
- FAM184A (family with sequence similarity 184 member A)
- FBXW4P1 (F-box and WD repeat domain containing 4 pseudogene 1)
- GABRP (gamma-aminobutyric acid type A receptor subunit pi)
- GCAT (glycine C-acetyltransferase)
- GNAQ (G protein subunit alpha q)
- H2AC11 (H2A clustered histone 11)
- HESX1 (HESX homeobox 1)
- HFE (homeostatic iron regulator)
- HRH3 (histamine receptor H3)
- MBOAT7 (membrane bound acylglycerophosphatidylinositol O-acyltransferase MBOAT7)
- PIN1 (peptidylprolyl cis/trans isomerase, NIMA-interacting 1)
- PRKAR1B (protein kinase cAMP-dependent type I regulatory subunit beta)
- PYCR1 (pyrroline-5-carboxylate reductase 1)
- RAI14 (retinoic acid induced 14)
- TM9SF2 (transmembrane 9 superfamily member 2)
- TMEM230 (transmembrane protein 230)
- ZNF91 (zinc finger protein 91)

Down-regulated or lower (70):
ALDOA APOA1 BBIP1 BNIP3 CEP76 CLEC1B CNOT3 CXCL2 DBP DPF2 DTNA FCHO1 GMNN HACL2 HAVCR1 ID3 ID4 IDS IFI44L IFNA14 IFT122 IFT81 IGFALS IL12A IMPDH1
INTS9 ISL1 ITGBL1 ITSN1 JAG2 KAT8 KIF18A KLHL20 KRT31 KRT4 LAMB4 LAMP2 LHX1 LIN7A LMO4 LOC145678 MAGI1 MAPK14 MVB12B NPM1 NPM3 NR0B1 NR0B2 OASL OPRM1
PHC1 PPFIBP2 PPIA PPP1CC PRPF18 PRPF40A PUF60 PYCR3 RELB RENBP RREB1 SHTN1 SLC26A1 SYNRG TBC1D1 TCF20 TIMM22 TMT1A XK ZNF148

Gene list: CPD003 MCF7 6H-oxprenolol hydrochloride-10.0
